Gene set: CPC013 MCF7 24H-BRD-K66254772-10.0
Species: Homo sapiens
Database: Enrichr library LINCS L1000 Chem Pert
Set type: genes differentially expressed after treatment with a drug or compound
Resource: https://clue.io/

Up-regulated or higher (150):
- AASS (aminoadipate-semialdehyde synthase)
- ABAT (4-aminobutyrate aminotransferase)
- ABCA1 (ATP binding cassette subfamily A member 1)
- ABHD2 (abhydrolase domain containing 2, acylglycerol lipase)
- ACTG1 (actin gamma 1)
- ADIPOR2 (adiponectin receptor 2)
- ADRA1A (adrenoceptor alpha 1A)
- AHNAK (AHNAK nucleoprotein)
- AHSA1 (activator of HSP90 ATPase activity 1)
- AHSG (alpha 2-HS glycoprotein)
- AK2 (adenylate kinase 2)
- AKAP9 (A-kinase anchoring protein 9)
- AKIRIN2-AS1
- AKR1A1 (aldo-keto reductase family 1 member A1)
- ALDOB (aldolase, fructose-bisphosphate B)
- AMT (aminomethyltransferase)
- AMZ2 (archaelysin family metallopeptidase 2)
- ANKRA2 (ankyrin repeat family A member 2)
- ANKRD12 (ankyrin repeat domain 12)
- ANXA2P1 (annexin A2 pseudogene 1)
- AP1M2 (adaptor related protein complex 1 subunit mu 2)
- APEH (acylaminoacyl-peptide hydrolase)
- APOE (apolipoprotein E)
- AQP1 (aquaporin 1 (Colton blood group))
- ARHGAP25 (Rho GTPase activating protein 25)
- ARPC2 (actin related protein 2/3 complex subunit 2)
- ASB4 (ankyrin repeat and SOCS box containing 4)
- ASXL2 (ASXL transcriptional regulator 2)
- ATG9A (autophagy related 9A)
- ATN1 (atrophin 1)
- ATP2B2 (ATPase plasma membrane Ca2+ transporting 2)
- BAZ2A (bromodomain adjacent to zinc finger domain 2A)
- BBS4 (Bardet-Biedl syndrome 4)
- BDH2 (3-hydroxybutyrate dehydrogenase 2)
- BHMT (betaine--homocysteine S-methyltransferase)
- BNC2 (basonuclin zinc finger protein 2)
- BTD (biotinidase)
- BUB1 (BUB1 mitotic checkpoint serine/threonine kinase)
- C11ORF48
- C6orf62 (chromosome 6 open reading frame 62)
- CACFD1 (calcium channel flower domain containing 1)
- CACNA1B (calcium voltage-gated channel subunit alpha1 B)
- CAPG (capping actin protein, gelsolin like)
- CAPZA2 (capping actin protein of muscle Z-line subunit alpha 2)
- CASP1 (caspase 1)
- CAT (catalase)
- CCKAR (cholecystokinin A receptor)
- CD81 (CD81 molecule)
- CD86 (CD86 molecule)
- CDC40 (cell division cycle 40)
- CDH10 (cadherin 10)
- CDH15 (cadherin 15)
- CDHR1 (cadherin related family member 1)
- CGGBP1 (CGG triplet repeat binding protein 1)
- CLN3 (CLN3 lysosomal/endosomal transmembrane protein, battenin)
- CNPPD1 (cyclin Pas1/PHO80 domain containing 1)
- CNTN1 (contactin 1)
- CNTNAP2 (contactin associated protein 2)
- COL1A1 (collagen type I alpha 1 chain)
- COLGALT2 (collagen beta(1-O)galactosyltransferase 2)
- CRBN (cereblon)
- CREB1 (cAMP responsive element binding protein 1)
- CREB3L1 (cAMP responsive element binding protein 3 like 1)
- CSPG5 (chondroitin sulfate proteoglycan 5)
- CTBP1 (C-terminal binding protein 1)
- CYP4F11 (cytochrome P450 family 4 subfamily F member 11)
- DHRS2 (dehydrogenase/reductase 2)
- DNAI2 (dynein axonemal intermediate chain 2)
- DNAL4 (dynein axonemal light chain 4)
- DNASE1L1 (deoxyribonuclease 1 like 1)
- DTL (denticleless E3 ubiquitin protein ligase adapter)
- DTNB (dystrobrevin beta)
- DUSP26 (dual specificity phosphatase 26)
- EBAG9 (estrogen receptor binding site associated antigen 9)
- ECI2 (enoyl-CoA delta isomerase 2)
- EDEM3 (ER degradation enhancing alpha-mannosidase like protein 3)
- ENDOU (endonuclease, poly(U) specific)
- EP300 (EP300 lysine acetyltransferase)
- EPHA3 (EPH receptor A3)
- ERAP1 (endoplasmic reticulum aminopeptidase 1)
- ERGIC3 (ERGIC and golgi 3)
- ERLIN1 (ER lipid raft associated 1)
- ESR1 (estrogen receptor 1)
- FAM234B (family with sequence similarity 234 member B)
- FAM53C (family with sequence similarity 53 member C)
- FBXO24 (F-box protein 24)
- GAS2 (growth arrest specific 2)
- GBE1 (1,4-alpha-glucan branching enzyme 1)
- GBX2 (gastrulation brain homeobox 2)
- GMPPA (GDP-mannose pyrophosphorylase A)
- GPC1 (glypican 1)
- HADHA (hydroxyacyl-CoA dehydrogenase trifunctional multienzyme complex subunit alpha)
- HAUS5 (HAUS augmin like complex subunit 5)
- HEBP1 (heme binding protein 1)
- HERC6 (HECT and RLD domain containing E3 ubiquitin protein ligase family member 6)
- HLF (HLF transcription factor, PAR bZIP family member)
- HLTF (helicase like transcription factor)
- HNRNPH2 (heterogeneous nuclear ribonucleoprotein H2)
- HOXA11 (homeobox A11)
- HSPH1 (heat shock protein family H (Hsp110) member 1)
- IL16 (interleukin 16)
- IL21R (interleukin 21 receptor)
- INAVA (innate immunity activator)
- INPP5D (inositol polyphosphate-5-phosphatase D)
- IQGAP1 (IQ motif containing GTPase activating protein 1)
- ITIH4 (inter-alpha-trypsin inhibitor heavy chain 4)
- KCNN1 (potassium calcium-activated channel subfamily N member 1)
- KRT5 (keratin 5)
- LHX2 (LIM homeobox 2)
- LOC440434
- LOC440792
- LOX (lysyl oxidase)
- LOXL1 (lysyl oxidase like 1)
- MBNL2 (muscleblind like splicing regulator 2)
- MELK (maternal embryonic leucine zipper kinase)
- MIS18A (MIS18 kinetochore protein A)
- MPIG6B (megakaryocyte and platelet inhibitory receptor G6b)
- NOSIP (nitric oxide synthase interacting protein)
- NPR2 (natriuretic peptide receptor 2)
- NR0B1 (nuclear receptor subfamily 0 group B member 1)
- NR0B2 (nuclear receptor subfamily 0 group B member 2)
- NR3C1 (nuclear receptor subfamily 3 group C member 1)
- OGT (O-linked N-acetylglucosamine (GlcNAc) transferase)
- OR2W1 (olfactory receptor family 2 subfamily W member 1)
- P4HA2 (prolyl 4-hydroxylase subunit alpha 2)
- PAPPA2 (pappalysin 2)
- PAX4 (paired box 4)
- PKP3 (plakophilin 3)
- PLEKHH3 (pleckstrin homology, MyTH4 and FERM domain containing H3)
- PMM2 (phosphomannomutase 2)
- PNLIPRP2 (pancreatic lipase related protein 2 (gene/pseudogene))
- POU5F1P4 (POU class 5 homeobox 1 pseudogene 4)
- PPAN (peter pan homolog)
- PRPF18 (pre-mRNA processing factor 18)
- PTGES (prostaglandin E synthase)
- PTK2B (protein tyrosine kinase 2 beta)
- PTPN6 (protein tyrosine phosphatase non-receptor type 6)
- RBMX (RNA binding motif protein X-linked)
- SH3BP5 (SH3 domain binding protein 5)
- SMC1A (structural maintenance of chromosomes 1A)
- SYNGR3 (synaptogyrin 3)
- SZRD1 (SUZ RNA binding domain containing 1)
- TANK (TRAF family member associated NFKB activator)
- TBC1D1 (TBC1 domain family member 1)
- TLCD3A (TLC domain containing 3A)
- TM2D3 (TM2 domain containing 3)
- TOMM70 (translocase of outer mitochondrial membrane 70)
- TP53 (tumor protein p53)
- UBQLN2 (ubiquilin 2)
- XYLB (xylulokinase)

Down-regulated or lower (145):
- HSPA1A (heat shock protein family A (Hsp70) member 1A)
- ILRUN (inflammation and lipid regulator with UBA-like and NBR1-like domains)
- ALG8 (ALG8 alpha-1,3-glucosyltransferase)
- ZNF274 (zinc finger protein 274)
- CERS2 (ceramide synthase 2)
- TRAPPC6A (trafficking protein particle complex subunit 6A)
- FBRS (fibrosin)
- GNB1L (G protein subunit beta 1 like)
- TRAM2 (translocation associated membrane protein 2)
- CAPN3 (calpain 3)
- IHH (Indian hedgehog signaling molecule)
- GAPDH (glyceraldehyde-3-phosphate dehydrogenase)
- PVR (PVR cell adhesion molecule)
- CDC14A (cell division cycle 14A)
- CAPN9 (calpain 9)
- ETF1 (eukaryotic translation termination factor 1)
- ADK (adenosine kinase)
- EFCAB11 (EF-hand calcium binding domain 11)
- ARHGAP35 (Rho GTPase activating protein 35)
- SPAG7 (sperm associated antigen 7)
- CTTN (cortactin)
- CACNG2 (calcium voltage-gated channel auxiliary subunit gamma 2)
- DNPEP (aspartyl aminopeptidase)
- ARHGAP32 (Rho GTPase activating protein 32)
- NR2E3 (nuclear receptor subfamily 2 group E member 3)
- UFM1 (ubiquitin fold modifier 1)
- CRYBB1 (crystallin beta B1)
- ALDH3B1 (aldehyde dehydrogenase 3 family member B1)
- HMGB3 (high mobility group box 3)
- LAMP1 (lysosome associated membrane protein 1)
- LBR (lamin B receptor)
- ITGA7 (integrin subunit alpha 7)
- NOTCH1 (notch receptor 1)
- MNAT1 (MNAT1 component of CDK activating kinase)
- CD7 (CD7 molecule)
- HSD17B2 (hydroxysteroid 17-beta dehydrogenase 2)
- PUM2 (pumilio RNA binding family member 2)
- EPB41L1 (erythrocyte membrane protein band 4.1 like 1)
- ATP9A (ATPase phospholipid transporting 9A)
- FRZB (frizzled related protein)
- CAPN2 (calpain 2)
- APOC1 (apolipoprotein C1)
- NOP14-AS1 (NOP14 antisense RNA 1)
- RADX (RPA1 related single stranded DNA binding protein, X-linked)
- EPAS1 (endothelial PAS domain protein 1)
- KIR2DS2 (killer cell immunoglobulin like receptor, two Ig domains and short cytoplasmic tail 2)
- DLAT (dihydrolipoamide S-acetyltransferase)
- KCND2 (potassium voltage-gated channel subfamily D member 2)
- ALDH6A1 (aldehyde dehydrogenase 6 family member A1)
- FASTKD2 (FASTK mitochondrial RNA regulator 2)
- CALY (calcyon neuron specific vesicular protein)
- DHX38 (DEAH-box helicase 38)
- ALAD (aminolevulinate dehydratase)
- HESX1 (HESX homeobox 1)
- EFNA4 (ephrin A4)
- CD6 (CD6 molecule)
- DENND3 (DENN domain containing 3)
- GABBR2 (gamma-aminobutyric acid type B receptor subunit 2)
- CDHR5 (cadherin related family member 5)
- GAR1 (GAR1 ribonucleoprotein)
- KRIT1 (KRIT1 ankyrin repeat containing)
- FBXW4P1 (F-box and WD repeat domain containing 4 pseudogene 1)
- FERMT2 (FERM domain containing kindlin 2)
- MTCL1 (microtubule crosslinking factor 1)
- CAPNS1 (calpain small subunit 1)
- BLNK (B cell linker)
- MIF (macrophage migration inhibitory factor)
- CDC25A (cell division cycle 25A)
- DUSP7 (dual specificity phosphatase 7)
- EBP (EBP cholestenol delta-isomerase)
- AZI2 (5-azacytidine induced 2)
- DPT (dermatopontin)
- ALDOC (aldolase, fructose-bisphosphate C)
- ANK1 (ankyrin 1)
- GREM1 (gremlin 1, DAN family BMP antagonist)
- ARL6IP4 (ARF like GTPase 6 interacting protein 4)
- FZD4 (frizzled class receptor 4)
- IGFALS (insulin like growth factor binding protein acid labile subunit)
- GINS3 (GINS complex subunit 3)
- COLEC11 (collectin subfamily member 11)
- ATP2A3 (ATPase sarcoplasmic/endoplasmic reticulum Ca2+ transporting 3)
- POP4 (POP4 ribonuclease P/MRP subunit)
- AFF1 (ALF transcription elongation factor 1)
- TMCO1 (transmembrane and coiled-coil domains 1)
- CREBZF (CREB/ATF bZIP transcription factor)
- NR4A3 (nuclear receptor subfamily 4 group A member 3)
- TOX4 (TOX high mobility group box family member 4)
- CACNG1 (calcium voltage-gated channel auxiliary subunit gamma 1)
- GOLGB1 (golgin B1)
- ENPP1 (ectonucleotide pyrophosphatase/phosphodiesterase 1)
- CDR1 (cerebellar degeneration related 1)
- AASDHPPT (aminoadipate-semialdehyde dehydrogenase-phosphopantetheinyl transferase)
- TGFBR2 (transforming growth factor beta receptor 2)
- ACRV1 (acrosomal vesicle protein 1)
- ANAPC5 (anaphase promoting complex subunit 5)
- ADAM12 (ADAM metallopeptidase domain 12)
- KIAA0753 (KIAA0753)
- NT5DC2 (5'-nucleotidase domain containing 2)
- TXNL4B (thioredoxin like 4B)
- ERBB2 (erb-b2 receptor tyrosine kinase 2)
- ADAM5 (ADAM metallopeptidase domain 5 (pseudogene))
- CCDC85B (coiled-coil domain containing 85B)
- SYNE2 (spectrin repeat containing nuclear envelope protein 2)
- KIFBP (kinesin family binding protein)
- CAPRIN2 (caprin family member 2)
- ARHGAP33 (Rho GTPase activating protein 33)
- WDR83OS (WD repeat domain 83 opposite strand)
- BCL7A (BAF chromatin remodeling complex subunit BCL7A)
- IGSF3 (immunoglobulin superfamily member 3)
- MSH6 (mutS homolog 6)
- DNAJA2 (DnaJ heat shock protein family (Hsp40) member A2)
- ATP6V1D (ATPase H+ transporting V1 subunit D)
- CD207 (CD207 molecule)
- LSR (lipolysis stimulated lipoprotein receptor)
- RPS6KA1 (ribosomal protein S6 kinase A1)
- GFI1B (growth factor independent 1B transcriptional repressor)
- TBC1D31 (TBC1 domain family member 31)
- ANKHD1 (ankyrin repeat and KH domain containing 1)
- ACTG1 (actin gamma 1)
- NRP1 (neuropilin 1)
- GPD2 (glycerol-3-phosphate dehydrogenase 2)
- CHRNE (cholinergic receptor nicotinic epsilon subunit)
- CASP10 (caspase 10)
- GPR161 (G protein-coupled receptor 161)
- TACC2 (transforming acidic coiled-coil containing protein 2)
- DOCK9 (dedicator of cytokinesis 9)
- FBXO11 (F-box protein 11)
- DYNLL1 (dynein light chain LC8-type 1)
- BCL6 (BCL6 transcription repressor)
- CAPRIN1 (cell cycle associated protein 1)
- ASMT (acetylserotonin O-methyltransferase)
- EFCAB14 (EF-hand calcium binding domain 14)
- HBB (hemoglobin subunit beta)
- BMP2 (bone morphogenetic protein 2)
- DBP (D-box binding PAR bZIP transcription factor)
- ALDOB (aldolase, fructose-bisphosphate B)
- EIF1AX (eukaryotic translation initiation factor 1A X-linked)
- CD3G (CD3 gamma subunit of T-cell receptor complex)
- CPSF7 (cleavage and polyadenylation specific factor 7)
- AMD1 (adenosylmethionine decarboxylase 1)
- HTRA1 (HtrA serine peptidase 1)
- DGCR6L (DiGeorge syndrome critical region gene 6 like)
- HNF4A (hepatocyte nuclear factor 4 alpha)
- BLOC1S1 (biogenesis of lysosomal organelles complex 1 subunit 1)
- CCDC15 (coiled-coil domain containing 15)
